CPC016 HT29 6H-pd 198306-10.0
Homo sapiens, Enrichr library LINCS L1000 Chem Pert

Set type: genes differentially expressed after treatment with a drug or compound
Resource: https://clue.io/

Up-regulated or higher (28):
- EDA (ectodysplasin A)
- FRY (FRY microtubule binding protein)
- P4HA2 (prolyl 4-hydroxylase subunit alpha 2)
- GFPT1 (glutamine--fructose-6-phosphate transaminase 1)
- ICAM3 (intercellular adhesion molecule 3)
- SKIC2 (SKI2 subunit of superkiller complex)
- MTHFR (methylenetetrahydrofolate reductase)
- NPHP4 (nephrocystin 4)
- TRIM13 (tripartite motif containing 13)
- OXA1L (OXA1L mitochondrial inner membrane insertase)
- AGPAT5 (1-acylglycerol-3-phosphate O-acyltransferase 5)
- NR1H2 (nuclear receptor subfamily 1 group H member 2)
- CD33 (CD33 molecule)
- CLEC4A (C-type lectin domain family 4 member A)
- MSX1 (msh homeobox 1)
- TPI1 (triosephosphate isomerase 1)
- ADH5 (alcohol dehydrogenase 5 (class III), chi polypeptide)
- PMS2P3 (PMS1 homolog 2, mismatch repair system component pseudogene 3)
- TMCO1 (transmembrane and coiled-coil domains 1)
- FAM163A (family with sequence similarity 163 member A)
- GPER1 (G protein-coupled estrogen receptor 1)
- CRH (corticotropin releasing hormone)
- EBP (EBP cholestenol delta-isomerase)
- SYNE2 (spectrin repeat containing nuclear envelope protein 2)
- DRD1 (dopamine receptor D1)
- DST (dystonin)
- PTK2B (protein tyrosine kinase 2 beta)
- CYP1A2 (cytochrome P450 family 1 subfamily A member 2)

Down-regulated or lower (69):
ABCA5 ABCA6 AIP AKR1B1 ALG12 ALX3 APEH AQP1 ARHGAP25 ARL6IP1 ASAH1 ATP2B1 ATP2C1 ATXN7L1 AURKA B4GALT4 BAHCC1 BAZ2A BCLAF1 CA4 CACNA1I CARMIL1 CD163 CDC40 CDX1
CHMP6 CLDN7 DDIT4 DHRS9 DPP6 DPYSL3 EED EPHA3 FAM149B1 FAM153A FAM234B FKBP4 GNA11 GNA15 GTF3C2 HDAC6 HLA-DRA HLTF HNRNPAB IGFBP6 IL4R JPT2 KAT7 KCNA2 KHDRBS3
KRT34 LINC01565 LOC644450 MARCKS MBNL1 MIS18A MRPL19 NALF1 NIPSNAP1 NPR1 NPR2 PHKG2 PNLIPRP2 PRAF2 PRY SH3BP5 SMNDC1 TDRD3 TNIP1
